Genes Enriched In Microglia Vs Macrophages PMID24162652
Mus musculus, Enrichr library HDSigDB Mouse 2021

Study: PMID:24162652
Set type: gene signatures collected for Huntington's disease research
Resource: https://www.hdinhd.org/

Genes (21):
- Adgrg1 (adhesion G protein-coupled receptor G1)
- Camp (cathelicidin antimicrobial peptide)
- Crybb1 (crystallin, beta B1)
- Cx3cr1 (C-X3-C motif chemokine receptor 1)
- Fos (Fos proto-oncogene, AP-1 transcription factor subunit)
- Gpr34 (G protein-coupled receptor 34)
- Hexb (hexosaminidase B)
- Hpgd (hydroxyprostaglandin dehydrogenase 15 (NAD))
- Itgb5 (integrin beta 5)
- Olfml3 (olfactomedin-like 3)
- P2ry12 (purinergic receptor P2Y, G-protein coupled 12)
- P2ry13 (purinergic receptor P2Y, G-protein coupled 13)
- Rnase4 (ribonuclease, RNase A family 4)
- S100a8 (S100 calcium binding protein A8 (calgranulin A))
- S100a9 (S100 calcium binding protein A9 (calgranulin B))
- Slc2a5 (solute carrier family 2 (facilitated glucose transporter), member 5)
- Slco2b1 (solute carrier organic anion transporter family, member 2b1)
- Syngr1 (synaptogyrin 1)
- Tgfbr1 (transforming growth factor, beta receptor I)
- Tmem119 (transmembrane protein 119)
- Trem2 (triggering receptor expressed on myeloid cells 2)
